# CPC014 A549 24H-t5212475-10.0

Organism: Homo sapiens
Source: Enrichr library LINCS L1000 Chem Pert
Set type: genes differentially expressed after treatment with a drug or compound
Resource: https://clue.io/

Up-regulated or higher (59):
ADAT1, ALG12, ANKRA2, ARHGEF3, ASMTL, ATP2B1, B9D2, CCKAR, CCL17, CDC14A, CES2, CFAP68, CRBN, CUL9, CXXC1, DNM1L, DNMT1, EDEM1, EID1, ESR1, GMNN, GNAT1, GPD2, GREM1, HACL2,
HBS1L, HLTF, HSPA1L, HTR5A, HUNK, IDH3A, IFNGR1, ITGA2B, ITGB1BP1, LMO4, LSM14A, NASP, NPEPL1, NPRL3, ORC1, P2RY14, P2RY2, PAK4, PATJ, PKLR, PPFIBP2, PPIA, PTGDR, RBCK1, REEP4,
RPA1, RPL18, RREB1, SOS2, TALDO1, TANC2, TCF21, XK, ZNF839

Down-regulated or lower (70):
- ABCC1 (ATP binding cassette subfamily C member 1 (ABCC1 blood group))
- ABHD2 (abhydrolase domain containing 2, acylglycerol lipase)
- ADCK2 (aarF domain containing kinase 2)
- ADGRB3 (adhesion G protein-coupled receptor B3)
- AKT1 (AKT serine/threonine kinase 1)
- AKTIP (AKT interacting protein)
- ARHGAP25 (Rho GTPase activating protein 25)
- ASCC3 (activating signal cointegrator 1 complex subunit 3)
- ASMT (acetylserotonin O-methyltransferase)
- ATP2B2 (ATPase plasma membrane Ca2+ transporting 2)
- ATRX (ATRX chromatin remodeler)
- ATXN7L1 (ataxin 7 like 1)
- AURKA (aurora kinase A)
- BABAM2 (BRISC and BRCA1 A complex member 2)
- BECN1 (beclin 1)
- BID (BH3 interacting domain death agonist)
- BIN3-IT1 (BIN3 intronic transcript 1)
- BMP15 (bone morphogenetic protein 15)
- BTC (betacellulin)
- CALM1 (calmodulin 1)
- CAPN3 (calpain 3)
- CASKIN2 (CASK interacting protein 2)
- CASQ2 (calsequestrin 2)
- CAT (catalase)
- CD8B (CD8 subunit beta)
- CDC14B (cell division cycle 14B)
- CDK10 (cyclin dependent kinase 10)
- CEP135 (centrosomal protein 135)
- CEP83 (centrosomal protein 83)
- CHD3 (chromodomain helicase DNA binding protein 3)
- CHTOP (chromatin target of PRMT1)
- CLCNKB (chloride voltage-gated channel Kb)
- CLDN18 (claudin 18)
- CLN3 (CLN3 lysosomal/endosomal transmembrane protein, battenin)
- COPS8 (COP9 signalosome subunit 8)
- CRB1 (crumbs cell polarity complex component 1)
- DAXX (death domain associated protein)
- DCAF13 (DDB1 and CUL4 associated factor 13)
- DR1 (down-regulator of transcription 1)
- DUSP7 (dual specificity phosphatase 7)
- ECEL1 (endothelin converting enzyme like 1)
- ESS2 (ess-2 spliceosome associated protein)
- FAM163A (family with sequence similarity 163 member A)
- FGFR3 (fibroblast growth factor receptor 3)
- FIP1L1 (factor interacting with PAPOLA and CPSF1)
- FN1 (fibronectin 1)
- FOXK2 (forkhead box K2)
- GATA3 (GATA binding protein 3)
- HADHB (hydroxyacyl-CoA dehydrogenase trifunctional multienzyme complex subunit beta)
- HESX1 (HESX homeobox 1)
- HLA-DQB1 (major histocompatibility complex, class II, DQ beta 1)
- KIFBP (kinesin family binding protein)
- LBR (lamin B receptor)
- LHCGR (luteinizing hormone/choriogonadotropin receptor)
- MIR9-1HG (MIR9-1 host gene)
- NTRK2 (neurotrophic receptor tyrosine kinase 2)
- OXCT1 (3-oxoacid CoA-transferase 1)
- PGM1 (phosphoglucomutase 1)
- PMAIP1 (phorbol-12-myristate-13-acetate-induced protein 1)
- PPIG (peptidylprolyl isomerase G)
- PSME1 (proteasome activator subunit 1)
- PVRIG (PVR related immunoglobulin domain containing)
- RAB27A (RAB27A, member RAS oncogene family)
- SATB1 (SATB homeobox 1)
- SHB (SH2 domain containing adaptor protein B)
- STUB1 (STIP1 homology and U-box containing protein 1)
- TMCO1 (transmembrane and coiled-coil domains 1)
- TNFRSF21 (TNF receptor superfamily member 21)
- TOR1A (torsin family 1 member A)
- ZNF132 (zinc finger protein 132)
